Gene list: Nystatin-134 mg/kg in Corn Oil-Rat-Kidney-5d
Species: Rattus norvegicus
Database: Enrichr library DrugMatrix
Set type: genes differentially expressed in rat or human cells and tissues after a compound
Resource: https://ntp.niehs.nih.gov/drugmatrix/

Up-regulated or higher (346):
A2m, Abca2, Abcf1, Ackr3, Acp2, Acsl3, Acsm2, Acta2, Adamts9, Adora3, Akr1a1, Alb, Aldh3a2, Anapc5, Ankrd13c, Anxa1, Ap2m1, Apeh, Aph1a, Apoa2, Apoc1, Apoe, Arf4, Arf5, Arfgap3,
Arl2bp, Aspg, Atp1b1, Atp2b1, Atp5f1c, Atp5f1d, Atp5mc2, Atp5mc3, Atp5pb, Atp6ap2, Atp6v1a, Atp6v1h, Atrnl1, Bcas2, Bckdhb, Bhlhe41, Bri3, C1qa, C1qb, C1qbp, C1qc, C2, Calb1, Calm3, Canx,
Cbs, Ccdc17, Ccl6, Ccn2, Ccng1, Ccz1, Cd63, Cd74, Cdc42, Cdc50a, Cdh1, Cebpd, Cela1, Cib1, Cldn3, Clec4a3, Clk4, Cltrn, Cnn3, Comt, Copa, Copb2, Cops4, Cops9, Cox7a2l,
Cox7b, Cp, Cpeb4, Cs, Csrp1, Cstb, Ctla2a, Ctsl, Ctss, Cxcl12, Cyb561, Dab2ip, Dcn, Degs1, Dhtkd1, Diaph1, Dnpep, Dohh, Dpp4, Dpp7, Dusp7, Eef2, Eif5, Emc10, Emc3,
Eml2, Epcam, Etnk1, Exosc4, Exosc5, Ezr, Faap24, Fabp1, Fads1, Fam120a, Fam76a, Fam91a1, Fbxo9, Fcgr1a, Fcgr3a, Fcho2, Fhl1, Fibp, Fkbp5, Fmo1, Furin, Fzd5, Gabarap, Gadd45a, Gbe1,
Gc, Gda, Gdi2, Gja1, Glmp, Gnb1, Gnmt, Gpx3, Grn, Grpel1, Gsta2, Gsta3, Gstt3, Herpud1, Hexa, HIST1H4B, Hmga2, Hnrnpk, Hp, Hprt1, Hspa4, Hspa5, Hspbap1, Ibsp, Ifngr1,
Immt, Ints14, Ip6k1, Ivns1abp, Jam2, Jun, Kiaa1191, Klc1, Pnp, Lamp1, Laptm4b, Ldha, Ldhal1, Lgals3bp, Lmbrd1, LOC120101643, LOC685548, LOC690109, Ltbp4, Lyz2, Macroh2a1, Maf1, Map4k3, Mdh1, Mdh2,
Mfn2, Mgat1, Mgmt, Mgst1, Minpp1, Mmp11, Mogs, Mpc1, Mpnd, Mrfap1, Mrpl15, Mrpl28, Mrps12, Mrps7, Msmo1, Msrb1, Mtarc2, Nat8f3, Ndufa5, Ndufb5, Nedd4l, Nedd8, Nherf1, Nlrp6, Nme2,
Npc2, Odc1, Orm1, P4hb, Pabir1, Pan3, Pccb, Pdcd6ip, Pdia3, Per1, Pgam1, Pgk1, Pigu, Pitpnb, Pklr, Plat, Plau, Plcg1, Plekhb2, Plpbp, Plpp2, Pnpla2, Ppif, Ppp2ca, Ppp2r1b,
Prdx2, Prodh1, Psma4, Psma6, Psmb7, Psmc1, Psmc5, Psmd6, Ptpn6, Purb, Pyroxd2, Rab11a, Rab17, Rack1, Raly, Ranbp1, Rapgef5, Rbis, Rbp1, Rfwd3, RGD1561181, Rhoc, Rin2, Rmi1, Rnf10,
Rnf19a, Rnf5, Rpl10, Rpl23, Rpl39, Rpl6, Rps10, Rps20, Rps6, Rraga, RT1-Da, RT1-DMb, Rtl8a, Rufy1, S100a16, S100a9, Sccpdh, Sdcbp, Sds, Sec11a, Selenof, Selenop, Selenow, Serp1, Serpina10,
Serpina3c, Serpina3n, Serping1, Sert1, Sesn1, Sf3b2, Skap2, Slc12a2, Slc22a1, Slc25a10, Slc25a25, Slc37a4, Slc3a1, Slc40a1, Slc48a1, Slc6a8, Slc7a12, Slc7a7, Smad5, Snx5, Sod2, Sox18, Spsb1, Sptbn1, Sptlc1,
Srrm2, Stat3, Stk10, Stmn1, Stx7, Sub1, Sult1e1, Swi5, Tagln, Tagln2, Tatdn2, Tfrc, Timm23, Tmed10, Tmed2, Tmem127, Tmem14c, Tmem176a, Tmem252, Tns1, Tob2, Tprg1l, Tpt1, Trappc2, Tsku,
Tspan3, Tst, Ttc1, Tuba1b, Tubb4b, Txndc12, Txndc15, Tyrobp, Uba2, Ube2b, Ugdh, Uhrf2, Unc50, Uso1, Usp2, Vdac2, Vdr, Vps25, Xylb, Zeb1, Zfp36

Down-regulated or lower (254):
Aadat Abcb6 Abhd14a Acaa1b Acaa2 Acadl Acadm Acat1 Acbd3 Acsl4 Adh1c Adra1b Adss2 Adtrp Auh Agxt2 Aifm1 Akr7a3 Aldh6a1 Amfr Anp32a Anp32e Anpep Apcs Aspa
Atp5f1a Atp5mc1 Atp5mf Atp5po Atp6v0e2 Banf1 Bdh2 Bkgd Bloc1s2 Bmal1 Bnip3l Bsg Btf3 Bzw1 C20h6orf136 Calml4 Cfl1 Cggbp1 Chpt1 Ciao2a Cisd1 Cisd3 Clp1 Clpx Cmbl
Cmpk1 Cndp1 Cnot8 Col4a1 Cox17 Cox19 Crat Cryab Cryz Csde1 Ctdsp1 Cth Ctsd Cx3cl1 Decr1 Defb1 Dlg1 Dnaaf9 Dusp2 Echs1 Eci3 Eef1b2 Ehhadh Eif3h Elovl1
Enpep Ephx2 Eps8l2 Etfb Fah Fam20c Fbp1 Fmo3 Folr1 Ftcd Fth1 Fxyd2 G0s2 G6pc1 Galm Gatm Gclc Ggh Glod5 Glyatl2 Grhpr Gstp1 Haao Hacl1 Hadh
Hadhb Hand1 Hao2 Hdac6 Hddc3 Hdip1 Hnmt Hnrnpm Hoga1 Hsbp1 Hspa8 Hspe1 Id2 Id3 Idh3g Igfbp3 Igfbp5 Ing4 Irak1 Kank1 Kcna2 Kctd6 Kmt5a Krt7 Lactb2
Lad1 Lamtor2 Lhpp LOC100125365 LOC103690178 LOC302085 Lrp2 Lrpap1 Luc7l2 Mag Manbal Map2k5 Mbtps1 Mcrip2 Mgat4b Mgp Mif Mpp1 Mrps35 Msl1 Ncbp1 Ndrg1 Ndufa3 Ndufb10 Ndufb11
Ndufb7 Ndufs2 Nfib Nid2 Nit1 Nop10 Nptxr Nrep Nudt4 Osgin1 Park7 Pbld1 Pcca Pck1 Pcsk7 Pdk4 Pdzk1ip1 Pecr Pef1 Pex5 Pfdn1 Pgap6 Pgrmc1 Phb2 Plrg1
Pmpca Pnrc1 Podxl Popdc2 Ppp2cb Prdx1 Prelid1 Prlr Prph Prr14 Prss8 Psmd11 Pth2r Pts Pxmp4 Rbbp7 Rdh16 Retsat Rhoa Rnf139 Rnls Rpl29 Rpl32 Rpl35a Rps17
Rps3a Rps5 Rps7-ps20 Rps8 Rrp7a Samm50 Sdc2 Sec22b Sertad1 Slc16a1 Slc22a12 Slc22a18 Slc22a5 Slc25a30 Slc25a4 Slc2a5 Slc39a8 Slc6a18 Slco1a1 Slco1a8 Smagp Snw1 Sod1 Sparc Spp2
Stmp1 Stradb Tacr1 Tceal9 Tcp1 Tff3 Timm13 Tm9sf2 Tmbim6 Tmed9 Tmem150a Tomm20 Top1 Tpm2 Tsen34 Tspan8 Ubqln1 UGT1A6 Umod Uqcrc2 Uqcrh Urm1 Vdac3 Vmp1 Vnn1
Wars1 Washc3 Zdhhc20 Zfp36l1
